CPC006 MCF7 6H-chr 2797-80.0
Homo sapiens, Enrichr library LINCS L1000 Chem Pert

Set type: genes differentially expressed after treatment with a drug or compound
Resource: https://clue.io/

Up-regulated or higher (60):
ACTG1, ADAM11, ADCYAP1, ADGRL4, ADH5, AMDHD2, ASRGL1, C1orf54, C2CD5, CA14, CACNG4, CACNG5, CALU, CBLL1, CCL25, CDH3, CDHR1, CLU, COA1, COL8A2, COPZ2, COX7A2, CPD, CPED1, CPNE6,
CYB561, CYP4F12, CYSLTR2, DCAF10, DDR2, DNAH9, DYNC2LI1, EDEM1, EI24, EIF1AX, EPOR, ERLIN1, FAM13B, FBXL12, GABRG2, GREM2, GRID2, HSD17B11, JUN, MAIP1, MIA2, NOTCH1, NPM1, OGFRL1, PTK2B,
RAD50, SLC27A3, SMNDC1, SNCA, SORBS3, SPAG7, TRIM13, ZWILCH, ZWINT, ZXDB

Down-regulated or lower (39):
ABHD6, ALDH6A1, ARMH3, ASGR1, ATP5MJ, ATP8B4, CCHCR1, CD164, CENPC, CMA1, COPB2, CREB3L1, CTNNA1, CYLD, DCAF7, DDB2, DNAJB1, DNAJC1, DOCK6, EED, EML3, GAL, GJB5, HLA-B, HSPH1,
IDS, IFNA2, IFT74, ITSN1, KAZALD1, KLHL21, MCOLN1, MELK, NALF2, NOSIP, NREP, PDE4DIP, PPP2R5A, TUBB6
